Capivasertib_NCI-H2122
Homo sapiens, Harmonizome dataset Tahoe Therapeutics Tahoe 100M Perturbation Atlas

Capivasertib perturbation in NCI-H2122 cell line (Tahoe Therapeutics)

Set type: drug perturbation
Association: gene-drug perturbation associations by differential expression of gene following drug perturbation
Measurement: gene expression by RNA-seq

Increased expression (100):
- GRB10 (growth factor receptor bound protein 10)
- ITGA2 (integrin subunit alpha 2)
- BACE2 (beta-secretase 2)
- PLAUR (plasminogen activator, urokinase receptor)
- LAMA4 (laminin subunit alpha 4)
- OGA (O-GlcNAcase)
- IFIT2 (interferon induced protein with tetratricopeptide repeats 2)
- NDRG1 (N-myc downstream regulated 1)
- KRT17 (keratin 17)
- ATP2C2 (ATPase secretory pathway Ca2+ transporting 2)
- NAV2 (neuron navigator 2)
- LAMB3 (laminin subunit beta 3)
- ZC3HAV1 (zinc finger CCCH-type containing, antiviral 1)
- LAMC2 (laminin subunit gamma 2)
- MXD1 (MAX dimerization protein 1)
- MYO1E (myosin IE)
- GBE1 (1,4-alpha-glucan branching enzyme 1)
- FAM13A (family with sequence similarity 13 member A)
- P4HA1 (prolyl 4-hydroxylase subunit alpha 1)
- IFIT3 (interferon induced protein with tetratricopeptide repeats 3)
- ESYT2 (extended synaptotagmin 2)
- USP9X (ubiquitin specific peptidase 9 X-linked)
- RPS6 (ribosomal protein S6)
- NPTN (neuroplastin)
- KYNU (kynureninase)
- NEBL (nebulette)
- APLP2 (amyloid beta precursor like protein 2)
- EIF4G2 (eukaryotic translation initiation factor 4 gamma 2)
- INTS6 (integrator complex subunit 6)
- JMJD1C (jumonji domain containing 1C)
- MGAT5 (alpha-1,6-mannosylglycoprotein 6-beta-N-acetylglucosaminyltransferase)
- NAP1L1 (nucleosome assembly protein 1 like 1)
- PABPC1 (poly(A) binding protein cytoplasmic 1)
- SLC2A1 (solute carrier family 2 member 1)
- CYTH1 (cytohesin 1)
- UBE2H (ubiquitin conjugating enzyme E2 H)
- RIC1 (RIC1 partner of RAB6A GEF complex)
- MDM2 (MDM2 proto-oncogene)
- SOS1 (SOS Ras/Rac guanine nucleotide exchange factor 1)
- SERPINE1 (serpin family E member 1)
- MAPK8 (mitogen-activated protein kinase 8)
- ELL2 (elongation factor for RNA polymerase II 2)
- FHIP1A (FHF complex subunit HOOK interacting protein 1A)
- H1-0 (H1.0 linker histone)
- SAMD4A (sterile alpha motif domain containing 4A)
- SMURF1 (SMAD specific E3 ubiquitin protein ligase 1)
- TNIP1 (TNFAIP3 interacting protein 1)
- KDM7A (lysine demethylase 7A)
- LYN (LYN proto-oncogene, Src family tyrosine kinase)
- CEACAM5 (CEA cell adhesion molecule 5)
- YAP1 (Yes1 associated transcriptional regulator)
- TBC1D8 (TBC1 domain family member 8)
- YOD1 (YOD1 deubiquitinase)
- SETD5 (SET domain containing 5)
- BZW1 (basic leucine zipper and W2 domains 1)
- RNF149 (ring finger protein 149)
- ATOSA (atos homolog A)
- ANXA2 (annexin A2)
- ELF2 (E74 like ETS transcription factor 2)
- BCAR3 (BCAR3 adaptor protein, NSP family member)
- EEF2 (eukaryotic translation elongation factor 2)
- PAFAH1B1 (platelet activating factor acetylhydrolase 1b regulatory subunit 1)
- RAB10 (RAB10, member RAS oncogene family)
- SDC4 (syndecan 4)
- TUFT1 (tuftelin 1)
- CEMIP (cell migration inducing hyaluronidase 1)
- GNPDA1 (glucosamine-6-phosphate deaminase 1)
- POLR2A (RNA polymerase II subunit A)
- ADAM10 (ADAM metallopeptidase domain 10)
- XPO1 (exportin 1)
- DTNA (dystrobrevin alpha)
- MUC16 (mucin 16, cell surface associated)
- ZSWIM6 (zinc finger SWIM-type containing 6)
- ERRFI1 (ERBB receptor feedback inhibitor 1)
- UGCG (UDP-glucose ceramide glucosyltransferase)
- SMOC1 (SPARC related modular calcium binding 1)
- KMT2E (lysine methyltransferase 2E (inactive))
- CA12 (carbonic anhydrase 12)
- DCBLD2 (discoidin, CUB and LCCL domain containing 2)
- CSNK1A1 (casein kinase 1 alpha 1)
- ABLIM1 (actin binding LIM protein 1)
- SLK (STE20 like kinase)
- GLS2 (glutaminase 2)
- MTUS1 (microtubule associated scaffold protein 1)
- LDHA (lactate dehydrogenase A)
- ARHGAP26 (Rho GTPase activating protein 26)
- ANKRD12 (ankyrin repeat domain 12)
- ZNF638 (zinc finger protein 638)
- UBE2G1 (ubiquitin conjugating enzyme E2 G1)
- RBPJ (recombination signal binding protein for immunoglobulin kappa J region)
- MAP3K2 (mitogen-activated protein kinase kinase kinase 2)
- RB1CC1 (RB1 inducible coiled-coil 1)
- AKAP13 (A-kinase anchoring protein 13)
- DYRK1A (dual specificity tyrosine phosphorylation regulated kinase 1A)
- MARCHF7 (membrane associated ring-CH-type finger 7)
- DDX3X (DEAD-box helicase 3 X-linked)
- TNFRSF10B (TNF receptor superfamily member 10b)
- ETS2 (ETS proto-oncogene 2, transcription factor)
- NPEPPS (aminopeptidase puromycin sensitive)
- SEPTIN2 (septin 2)

Decreased expression (100):
IFIH1, ACSL3, HSP90AA1, PPFIBP1, XPR1, AKAP12, PRRC2C, NALF1, SLC38A1, ROCK2, STK17A, SPAG9, GPC6, DIP2B, TRIO, EPS8, SGIP1, PPP3CA, TANC1, PDE10A, SMYD3, SLC2A13, ARHGAP5, SEMA3A, WSB1,
PSD3, GNL2, FAT1, EIF1, HSPA5, THSD4, RTN4, TAOK3, SLMAP, SMCHD1, PAPOLA, SYT1, FTO, EXT1, BPTF, FCHSD2, COPA, SPOCK1, ASPH, CHORDC1, NAMPT, CUL3, ERO1A, ANKHD1, VDAC1,
B2M, NRG1, NBAS, NF1, MRTFA, RAB6A, PHLDA1, SETX, FRMD5, PCBP3, PRKDC, RAD51B, RPL35A, CTNNA1, TXNRD1, EFNA5, ETV6, ZNF148, NEDD1, SOX4, MAP4K5, DOCK5, DOCK4, MORC3, CXCL8,
LUC7L3, PJA2, PGK1, ANKRD28, TAF1D, CDYL, IGFBP5, RALA, HMBOX1, AFF4, TAX1BP1, RFX7, GPATCH8, PITPNC1, FN1, POTEF, RNF145, MYO6, MAML3, AGO2, PTPN12, PTPRD, MARCHF6, LRPPRC, RERE
